# Phenylephrine (hydrochloride)_C32

Organism: Homo sapiens
Source: Harmonizome dataset Tahoe Therapeutics Tahoe 100M Perturbation Atlas
Set type: drug perturbation
Association: gene-drug perturbation associations by differential expression of gene following drug perturbation
Measurement: gene expression by RNA-seq

Phenylephrine (hydrochloride) perturbation in C32 cell line (Tahoe Therapeutics)

Increased expression (100):
FN1 NAMPT EGLN1 CD109 SERPINE2 HIF1A CDC73 KMT2E PTPN12 ERO1A UBR5 ACSL3 HSP90AB1 EPS8 ZNF292 HELZ FNDC3B RNF145 APP PPFIBP1 SPRED1 PLA2G4A RBM33 PGK1 PJA2
A2M NUP58 TBL1XR1 PTTG1IP TNNC1 RLF MRTFA BTAF1 AHR PAN3 BIRC2 VMP1 PI15 WWTR1 LEF1 SRPK2 MED13L NEK7 CPEB2 RICTOR MKLN1 PTGS2 DSCAM KDM3A FOXJ3
PNPLA8 RAD23B DHX15 SLC2A3 PUM1 INSIG2 NOP58 SYPL1 HBP1 CAMSAP2 RAD21 CTNNA1 CCNL1 LUC7L2 FIP1L1 CHSY1 ARRDC3 NEDD4L HIVEP3 PPME1 ICAM1 DYRK1A HNRNPD STRN3 XPO1
RAB8B PHF21A MATR3 IFI16 PUM2 YWHAZ GSK3B TANC1 NPEPPS GTF2I RBM39 CD59 TM9SF3 CAPZA2 TEAD1 IL6ST ATP13A3 YBX3 VAPA CNOT4 RNMT KDM6A RCAN1 INPP4B PPP2CA

Decreased expression (100):
- GAPDH (glyceraldehyde-3-phosphate dehydrogenase)
- VIM (vimentin)
- HSP90B1 (heat shock protein 90 beta family member 1)
- HSPA5 (heat shock protein family A (Hsp70) member 5)
- TMSB10 (thymosin beta 10)
- MT2A (metallothionein 2A)
- HLA-B (major histocompatibility complex, class I, B)
- NLGN1 (neuroligin 1)
- PTMA (prothymosin alpha)
- P4HB (prolyl 4-hydroxylase subunit beta)
- HILPDA (hypoxia inducible lipid droplet associated)
- IMMP2L (inner mitochondrial membrane peptidase subunit 2)
- CALD1 (caldesmon 1)
- RPL37A (ribosomal protein L37a)
- FTL (ferritin light chain)
- RPLP1 (ribosomal protein lateral stalk subunit P1)
- RPS8 (ribosomal protein S8)
- AKAP12 (A-kinase anchoring protein 12)
- AKAP9 (A-kinase anchoring protein 9)
- POLR2A (RNA polymerase II subunit A)
- MAGI2 (membrane associated guanylate kinase, WW and PDZ domain containing 2)
- PTCHD4 (patched domain containing 4)
- TRIM2 (tripartite motif containing 2)
- GDF15 (growth differentiation factor 15)
- CUX1 (cut like homeobox 1)
- RPL35A (ribosomal protein L35a)
- HSP90AA1 (heat shock protein 90 alpha family class A member 1)
- EGR1 (early growth response 1)
- IGFBP5 (insulin like growth factor binding protein 5)
- ACTG1 (actin gamma 1)
- LDHA (lactate dehydrogenase A)
- CALR (calreticulin)
- ENO2 (enolase 2)
- TBC1D22A (TBC1 domain family member 22A)
- TIMP2 (TIMP metallopeptidase inhibitor 2)
- RPS6 (ribosomal protein S6)
- SCD (stearoyl-CoA desaturase)
- NPAS2 (neuronal PAS domain protein 2)
- NDRG1 (N-myc downstream regulated 1)
- CENPF (centromere protein F)
- S100A6 (S100 calcium binding protein A6)
- CALU (calumenin)
- CD74 (CD74 molecule)
- GPC6 (glypican 6)
- RPL9 (ribosomal protein L9)
- VGF (VGF nerve growth factor inducible)
- ZMIZ1 (zinc finger MIZ-type containing 1)
- POTEF (POTE ankyrin domain family member F)
- TLE4 (TLE family member 4, transcriptional corepressor)
- RPS23 (ribosomal protein S23)
- MAML3 (mastermind like transcriptional coactivator 3)
- S100A10 (S100 calcium binding protein A10)
- ATP1A4 (ATPase Na+/K+ transporting subunit alpha 4)
- SNTB1 (syntrophin beta 1)
- ZSWIM6 (zinc finger SWIM-type containing 6)
- NRCAM (neuronal cell adhesion molecule)
- PITPNC1 (phosphatidylinositol transfer protein cytoplasmic 1)
- TPT1 (tumor protein, translationally-controlled 1)
- RPS19 (ribosomal protein S19)
- HSPB1 (heat shock protein family B (small) member 1)
- IRS2 (insulin receptor substrate 2)
- PLOD1 (procollagen-lysine,2-oxoglutarate 5-dioxygenase 1)
- EEF2 (eukaryotic translation elongation factor 2)
- LGALS1 (galectin 1)
- RPS13 (ribosomal protein S13)
- CYB5R3 (cytochrome b5 reductase 3)
- S100A9 (S100 calcium binding protein A9)
- CABIN1 (calcineurin binding protein 1)
- LMNA (lamin A/C)
- CTSD (cathepsin D)
- CPED1 (cadherin like and PC-esterase domain containing 1)
- VDAC1 (voltage dependent anion channel 1)
- RPLP2 (ribosomal protein lateral stalk subunit P2)
- IFITM3 (interferon induced transmembrane protein 3)
- RBMS3 (RNA binding motif single stranded interacting protein 3)
- GBE1 (1,4-alpha-glucan branching enzyme 1)
- IFI6 (interferon alpha inducible protein 6)
- PDIA4 (protein disulfide isomerase family A member 4)
- ABTB2 (ankyrin repeat and BTB domain containing 2)
- PLIN2 (perilipin 2)
- MRPS6 (mitochondrial ribosomal protein S6)
- MDGA2 (MAM domain containing glycosylphosphatidylinositol anchor 2)
- RPL28 (ribosomal protein L28)
- ATF4 (activating transcription factor 4)
- FHIT (fragile histidine triad diadenosine triphosphatase)
- PARVB (parvin beta)
- UQCRB (ubiquinol-cytochrome c reductase binding protein)
- BZW2 (basic leucine zipper and W2 domains 2)
- IGF2 (insulin like growth factor 2)
- TANC2 (tetratricopeptide repeat, ankyrin repeat and coiled-coil containing 2)
- NAV3 (neuron navigator 3)
- KTN1 (kinectin 1)
- TMEM158 (transmembrane protein 158)
- RPL19 (ribosomal protein L19)
- TIMP3 (TIMP metallopeptidase inhibitor 3)
- TAGLN2 (transgelin 2)
- RPS15 (ribosomal protein S15)
- NAV1 (neuron navigator 1)
- NUCKS1 (nuclear casein kinase and cyclin dependent kinase substrate 1)
- ANO10 (anoctamin 10)
